Organism: Homo sapiens
Source: Harmonizome dataset Tahoe Therapeutics Tahoe 100M Perturbation Atlas
Set type: drug perturbation
Association: gene-drug perturbation associations by differential expression of gene following drug perturbation
Measurement: gene expression by RNA-seq

Increased expression (100):
- TXNRD1 (thioredoxin reductase 1)
- FNDC3B (fibronectin type III domain containing 3B)
- RASAL2 (RAS protein activator like 2)
- HDAC9 (histone deacetylase 9)
- NAV2 (neuron navigator 2)
- CD44 (CD44 molecule (IN blood group))
- GBE1 (1,4-alpha-glucan branching enzyme 1)
- HSP90AB1 (heat shock protein 90 alpha family class B member 1)
- ABL2 (ABL proto-oncogene 2, non-receptor tyrosine kinase)
- SMAD3 (SMAD family member 3)
- ANKRD1 (ankyrin repeat domain 1)
- HSP90AA1 (heat shock protein 90 alpha family class A member 1)
- PRRC2C (proline rich coiled-coil 2C)
- RPS3 (ribosomal protein S3)
- RUNX1 (RUNX family transcription factor 1)
- MYH9 (myosin heavy chain 9)
- EEF2 (eukaryotic translation elongation factor 2)
- MSN (moesin)
- B2M (beta-2-microglobulin)
- VMP1 (vacuole membrane protein 1)
- PTPRG (protein tyrosine phosphatase receptor type G)
- NOTCH2 (notch receptor 2)
- TRIO (trio Rho guanine nucleotide exchange factor)
- HNRNPA1 (heterogeneous nuclear ribonucleoprotein A1)
- PFKFB4 (6-phosphofructo-2-kinase/fructose-2,6-biphosphatase 4)
- RBM25 (RNA binding motif protein 25)
- RNF145 (ring finger protein 145)
- MCL1 (MCL1 apoptosis regulator, BCL2 family member)
- FLNA (filamin A)
- IFIT3 (interferon induced protein with tetratricopeptide repeats 3)
- AKAP13 (A-kinase anchoring protein 13)
- SON (SON DNA and RNA binding protein)
- ANO6 (anoctamin 6)
- SRRM2 (serine/arginine repetitive matrix 2)
- TPM3 (tropomyosin 3)
- MT2A (metallothionein 2A)
- SAMD9 (sterile alpha motif domain containing 9)
- ZMIZ1 (zinc finger MIZ-type containing 1)
- TUSC3 (tumor suppressor candidate 3)
- GOLGB1 (golgin B1)
- TM4SF1 (transmembrane 4 L six family member 1)
- DIAPH1 (diaphanous related formin 1)
- MATR3 (matrin 3)
- EPS8 (EGFR pathway substrate 8, signaling adaptor)
- MED13L (mediator complex subunit 13L)
- RPS6 (ribosomal protein S6)
- RANGAP1 (Ran GTPase activating protein 1)
- SLC38A2 (solute carrier family 38 member 2)
- PTPN12 (protein tyrosine phosphatase non-receptor type 12)
- CLIC4 (CLIC family member 4)
- ANKRD28 (ankyrin repeat domain 28)
- SIPA1L1 (signal induced proliferation associated 1 like 1)
- HIVEP2 (HIVEP zinc finger 2)
- VEGFA (vascular endothelial growth factor A)
- IL1RAPL1 (interleukin 1 receptor accessory protein like 1)
- AKAP12 (A-kinase anchoring protein 12)
- NR3C1 (nuclear receptor subfamily 3 group C member 1)
- IPO7 (importin 7)
- EIF5 (eukaryotic translation initiation factor 5)
- NDRG1 (N-myc downstream regulated 1)
- SFPQ (splicing factor proline and glutamine rich)
- ANXA2 (annexin A2)
- MMAB (metabolism of cobalamin associated B)
- ITGB1 (integrin subunit beta 1)
- OSBPL10 (oxysterol binding protein like 10)
- ABTB2 (ankyrin repeat and BTB domain containing 2)
- ANGPTL4 (angiopoietin like 4)
- CHD1 (chromodomain helicase DNA binding protein 1)
- SOX10 (SRY-box transcription factor 10)
- KPNA4 (karyopherin subunit alpha 4)
- ANXA5 (annexin A5)
- JMJD1C (jumonji domain containing 1C)
- ATXN1 (ataxin 1)
- OTUD7B (OTU deubiquitinase 7B)
- RABGEF1 (RAB guanine nucleotide exchange factor 1)
- PLOD2 (procollagen-lysine,2-oxoglutarate 5-dioxygenase 2)
- KTN1 (kinectin 1)
- ELL2 (elongation factor for RNA polymerase II 2)
- GPRC5A (G protein-coupled receptor class C group 5 member A)
- OGA (O-GlcNAcase)
- ADAR (adenosine deaminase RNA specific)
- EZR (ezrin)
- TRIP12 (thyroid hormone receptor interactor 12)
- ASPH (aspartate beta-hydroxylase)
- AFDN (afadin, adherens junction formation factor)
- RTN4 (reticulon 4)
- OPHN1 (oligophrenin 1)
- RPL3 (ribosomal protein L3)
- LRRFIP2 (LRR binding FLII interacting protein 2)
- RAPGEF6 (Rap guanine nucleotide exchange factor 6)
- SMG1 (SMG1 nonsense mediated mRNA decay associated PI3K related kinase)
- MSANTD3 (Myb/SANT DNA binding domain containing 3)
- MAFF (MAF bZIP transcription factor F)
- HSPA4 (heat shock protein family A (Hsp70) member 4)
- ERC2 (ELKS/RAB6-interacting/CAST family member 2)
- CORO1C (coronin 1C)
- ASAP2 (ArfGAP with SH3 domain, ankyrin repeat and PH domain 2)
- TOB2 (transducer of ERBB2, 2)
- ASAP1 (ArfGAP with SH3 domain, ankyrin repeat and PH domain 1)
- RB1CC1 (RB1 inducible coiled-coil 1)

Decreased expression (100):
- FN1 (fibronectin 1)
- NLGN1 (neuroligin 1)
- LSAMP (limbic system associated membrane protein)
- VIM (vimentin)
- SERPINE2 (serpin family E member 2)
- IMMP2L (inner mitochondrial membrane peptidase subunit 2)
- NRG3 (neuregulin 3)
- FRMD4A (FERM domain containing 4A)
- RAD51B (RAD51 paralog B)
- HSPA5 (heat shock protein family A (Hsp70) member 5)
- TNNC1 (troponin C1, slow skeletal and cardiac type)
- FHIT (fragile histidine triad diadenosine triphosphatase)
- PGK1 (phosphoglycerate kinase 1)
- PRELID2 (PRELI domain containing 2)
- GAPDH (glyceraldehyde-3-phosphate dehydrogenase)
- PTMA (prothymosin alpha)
- DST (dystonin)
- VDAC1 (voltage dependent anion channel 1)
- EXOC4 (exocyst complex component 4)
- LDHA (lactate dehydrogenase A)
- FMN1 (formin 1)
- TIMP3 (TIMP metallopeptidase inhibitor 3)
- CHST11 (carbohydrate sulfotransferase 11)
- IFI6 (interferon alpha inducible protein 6)
- ZBTB20 (zinc finger and BTB domain containing 20)
- SMYD3 (SET and MYND domain containing 3)
- BCAS3 (BCAS3 microtubule associated cell migration factor)
- MAML3 (mastermind like transcriptional coactivator 3)
- CFAP20DC (CFAP20 domain containing)
- LRMDA (leucine rich melanocyte differentiation associated)
- LOC102724023 (glutamine amidotransferase class 1 domain containing 3B)
- MACROD2 (mono-ADP ribosylhydrolase 2)
- CADM1 (cell adhesion molecule 1)
- ZKSCAN1 (zinc finger with KRAB and SCAN domains 1)
- MSI2 (musashi RNA binding protein 2)
- WWOX (WW domain containing oxidoreductase)
- HSP90B1 (heat shock protein 90 beta family member 1)
- LARS1 (leucyl-tRNA synthetase 1)
- MXI1 (MAX interactor 1, dimerization protein)
- WDPCP (WD repeat containing planar cell polarity effector)
- DLGAP1 (DLG associated protein 1)
- ACTG1 (actin gamma 1)
- HLA-E (major histocompatibility complex, class I, E)
- EGR1 (early growth response 1)
- INPP5F (inositol polyphosphate-5-phosphatase F)
- RPL38 (ribosomal protein L38)
- NRXN3 (neurexin 3)
- MITF (melanocyte inducing transcription factor)
- ERO1A (endoplasmic reticulum oxidoreductase 1 alpha)
- IGF1R (insulin like growth factor 1 receptor)
- EIF4G3 (eukaryotic translation initiation factor 4 gamma 3)
- CTSD (cathepsin D)
- AGAP1 (ArfGAP with GTPase domain, ankyrin repeat and PH domain 1)
- KAZN (kazrin, periplakin interacting protein)
- SERPINB6 (serpin family B member 6)
- LDLRAD3 (low density lipoprotein receptor class A domain containing 3)
- CNKSR3 (CNKSR family member 3)
- KCNQ5 (potassium voltage-gated channel subfamily Q member 5)
- KIAA1549L (KIAA1549 like)
- LITAF (lipopolysaccharide induced TNF factor)
- ITGB3 (integrin subunit beta 3)
- DIAPH2 (diaphanous related formin 2)
- HNRNPA2B1 (heterogeneous nuclear ribonucleoprotein A2/B1)
- PLAT (plasminogen activator, tissue type)
- EHBP1 (EH domain binding protein 1)
- KLF10 (KLF transcription factor 10)
- BABAM2 (BRISC and BRCA1 A complex member 2)
- HMGA1 (high mobility group AT-hook 1)
- DPP6 (dipeptidyl peptidase like 6)
- SLC16A3 (solute carrier family 16 member 3)
- RPS24 (ribosomal protein S24)
- RPS21 (ribosomal protein S21)
- GRIK5 (glutamate ionotropic receptor kainate type subunit 5)
- ARL6IP1 (ARL6 interacting reticulophagy regulator 1)
- SOX5 (SRY-box transcription factor 5)
- BHLHE40 (basic helix-loop-helix family member e40)
- SCD (stearoyl-CoA desaturase)
- SERPINA3 (serpin family A member 3)
- DIP2C (DIP2 acetate--CoA ligase C (putative))
- TPM4 (tropomyosin 4)
- TTC3 (tetratricopeptide repeat domain 3)
- CNIH3 (cornichon family AMPA receptor auxiliary protein 3)
- HLA-B (major histocompatibility complex, class I, B)
- NBPF8 (NBPF member 8)
- LEF1 (lymphoid enhancer binding factor 1)
- ROBO2 (roundabout guidance receptor 2)
- RPL27A (ribosomal protein L27a)
- DNAH14 (dynein axonemal heavy chain 14)
- HLA-A (major histocompatibility complex, class I, A)
- TMSB10 (thymosin beta 10)
- PAICS (phosphoribosylaminoimidazole carboxylase and phosphoribosylaminoimidazolesuccinocarboxamide synthase)
- EPB41L2 (erythrocyte membrane protein band 4.1 like 2)
- SHTN1 (shootin 1)
- NRN1 (neuritin 1)
- ARF1 (ARF GTPase 1)
- AP1S2 (adaptor related protein complex 1 subunit sigma 2)
- ST6GAL1 (ST6 beta-galactoside alpha-2,6-sialyltransferase 1)
- HSPD1 (heat shock protein family D (Hsp60) member 1)
- TUBB (tubulin beta class I)
- STK4 (serine/threonine kinase 4)

Gene set: TAK-901_SK-MEL-2
TAK-901 perturbation in SK-MEL-2 cell line (Tahoe Therapeutics)
